Set: Lipodystrophic Hotspot R482W Inducer GSE98675 1
Species: Homo sapiens
Database: Enrichr library RNAseq Automatic GEO Signatures Human
Study: GSE98675
Set type: genes differentially expressed between conditions of a GEO RNA-seq study

Up-regulated or higher (250):
ABI3BP, AC104131.1, ACOT9, ACSL4, ADGRB2, AFG2B, ALG13, ALKBH3, ALOX12P2, AMMECR1, ANKRD19P, ANKRD31, APBA2, AQR, ARHGAP11A, ARHGAP11B, ATG4A, B2M, B4GALNT1, BAHD1, BEX3, BLOC1S6, BNIP3P15, BRIP1, BUB1B,
C1orf94, CASK, CATSPER2, CATSPER2P1, CCDC122, CCDC177, CCDC32, CCNDBP1, CD53, CDAN1, CDH4, CDIN1, CFAP68, CHAC1, CHP1, CHRFAM7A, CHRNA7, CHST14, CNGA1, CNTLN, COMT, CPPED1, CTD-2561J22.3, CTDSPL2, CYFIP1,
DCX, DNAJC17, DPH6, DUOX1, DUOXA1, EHD4, EIF2AK4, EIF3J, EMC4, EMC7, ENTREP2, ETFB, FAM133A, FAM199X, FAM86JP, FAN1, FSIP2, FUNDC1, GABRB3, GCHFR, GDA, GOLGA8J, GOLGA8N, GOLM2, GP1BA,
GUF1, HAUS2, HERC2, HERC2P2, HERC2P3, HERC2P9, HINT2, HS3ST4, HYPK, IL20RB, IL3RA, IL9RP3, INO80, IQCF3, ITGAD, IVD, JMJD7, JMJD7-PLA2G4B, KATNBL1, KCNC3, KCNH6, KHDC1, KNL1, KNSTRN, LCMT2,
LCNL1, LGALS3BP, LINC02693, LPCAT4, LRRC57, LRRIQ3, MAPDA, MAPKBP1, MBTPS2, MC1R, MFAP1, MKRN3, MTARC2, MTMR10, MVP, MYBPC2, MYH14, MYL5, NAP1L3, NAPSB, NIPA1, NIPA2, NLRP2, NNAT, NOP10,
NPIPA2, NPIPA3, NPIPA5, NRGN, NSMCE3, NUPR1, NUSAP1, OIP5, OTUD7A, PABPC5, PAK6, PAQR6, PARVG, PCDHA1, PCDHA3, PCDHA5, PCDHA7, PCDHB10, PCDHB12, PCDHB13, PCDHB14, PCDHB16, PCDHB17P, PCDHB5, PCDHB6,
PCDHB7, PCDHB8, PCDHB9, PCDHGA11, PCDHGA3, PCDHGA6, PCDHGB5, PCYOX1L, PDIA3, PIGA, PLAC8L1, POLQ, POU6F2, PPIP5K1, PSMD10, RAB40A, RAD51, RAD51AP2, RALGAPA1P1, RBM41, RDH16, REDIC1, RET, RGPD1, RGPD2,
RMDN3, RP11-266K4.1, RP11-384K6.6, RP11-530N7.2, RP11-54D18.2, RP11-693N9.2, RP11-6L6.2, RPAP1, RPL23AP53, RPS6KA3, RPUSD2, RTF1, SACK1E, SCG5, SCRN3, SEC14L1P1, SERF2, SHF, SHROOM2, SLC10A5, SLC12A6, SLC15A4, SLC26A7, SLC44A5, SMS,
SPG11, SPINT1, SPOCK3, SPRED1, SRP14, SURF1, TACR3, TAFA5, TCEAL8, TJP1, TMEM164, TMEM208, TMEM87A, TRDN, TRIM69, TSACC, TSC22D3, TSLIG3B, TTBK2, TUBGCP4, TUBGCP5, TYRO3, UBE3A, UBR1, ULK4P3,
VPS18, VPS39, VPS52, WDR76, ZFYVE19, ZNF106, ZNF16, ZNF177, ZNF224, ZNF252P, ZNF254, ZNF311, ZNF426, ZNF429, ZNF43, ZNF502, ZNF558, ZNF560, ZNF626, ZNF69, ZNF705A, ZNF770, ZNF826P, ZNF98, ZSCAN29

Down-regulated or lower (250):
ABHD14B AC009299.4 ACP5 ACTL6B ACTL8 ACTR3C AF186192.5 AL513122.2 ALKBH2 ALOX12 ALPK3 AMER2 ANKLE1 ANKRD65 AP3B1 AP3M1 AP3M2 AQP1 ARHGAP4 ARHGAP45 ARHGEF33 ARMCX1 ASB2 ASPG ATG9B
ATOH1 BCL2L10 BCL6B BLCAP BTF3 C14orf132 C17orf107 C19orf33 C22orf15 C2CD4C C8orf88 CACNG4 CALHM2 CAMK2N1 CAPN5 CCDC144NL CCDC152 CCK CCNP CDC42EP5 CDK16 CEP70 CFAP300 CGAS CHMP1B2P
CHP2 CHRM1 CIDEB CIMAP3 CNPY1 COL3A1 COQ8A CORO2B CPLX3 CR1L CREBZF CRYGD CRYZ CST1 CST6 CTC-435M10.3 CTD-2514C3.1 CTSF CTTN CYB561 CYTL1 DAAM2 DCAF4 DDX25 DEAF1
DENND2D DES DNAJA4 DPEP3 ECHDC3 EID3 ELAVL4 EML1 EN2 FAM219B FANCB FAR2 FBP2 FLG FNBP1P1 FNTB FOLH1 GASK1B GCK GDF6 GLUD2 GNG12 GOLGA2P7 GOPC GORASP1
GSTA4 H2AJ H2BC18 H2BP2 HEY2 HPDL HSPA1A HSPB1 HSPB6 HYLS1 IGF2BP2 IRAK1 JRK KCTD17 KCTD7 KDM3A KTI12 LANCL1 LIG4 LIPE LRFN5 LRPPRC LRRC61 LY6K LY75
M1AP MAGEH1 MAGI2 MAP2 MEIOB MGMT MMP23B MNS1 MOSPD2 MRE11 MRTFA MYOZ1 NAA40 NLRP1 NLRP3P1 NMNAT2 NOP9 NR1I2 NR2F1 NT5E NTRK2 NUS1P2 NXF1 OAS3 OXSR1
PALLD PDE12 PDE6G PDLIM5 PER3 PHETA2 PIGB PIGBOS1 PITPNM1 PIWIL2 PKP1 PLCH1 PLD6 PNMA3 PNMA6A PON3 POU3F2 POU3F3 PPFIA4 PTGR2 PTPN11 PUF60 QNG1 RAB15 REC8
RGN RIMKLB RINL RIPK4 RNASEH1P1 RNF212 RP11-20I20.1 RP11-210N13.1 RP11-313J2.1 RP11-863K10.4 RPE RTP1 S100A6 SCML1 SCRIB SCYL2 SEC14L1 SEC14L4 SF3B3 SLC2A13 SLC2A14 SPIN2B STMN2 STOM STUM
STXBP4 SULF1 SYNGR1 SYT11 TCEAL5 TCIM TDRD1 TDRD5 THEM6 TMCO4 TNFRSF1B TRIM4 TRIM44 TSPO TTC38 TUBB8P7 TULP2 TYW3 UMAD1 USP11 USP4 USP48 VAT1L VPS35L VPS37B
VSIG1 VTCN1 VWA8 WDFY1 WDR48 ZBED10P ZDHHC19 ZFP28 ZFP3 ZNF185 ZNF208 ZNF229 ZNF248 ZNF257 ZNF280D ZNF449 ZNF469 ZNF501 ZNF572 ZNF619 ZNF667 ZNF676 ZNF726 ZNF783 ZNF835
